# CPC014 MCF7 24H-BRD-U29336476-10.0

Organism: Homo sapiens
Source: Enrichr library LINCS L1000 Chem Pert
Set type: genes differentially expressed after treatment with a drug or compound
Resource: https://clue.io/

Up-regulated or higher (195):
PPIA, ETV2, IQGAP1, NR4A3, MELK, SORBS3, TANC2, RAD50, ANKRD17, CFH, ATP5MJ, DCAF11, ZWILCH, ESR1, NPHP4, CREB1, GHR, EIF3J, CDC14A, PKP3, C2CD2L, CNOT1, IDH2, OXSR1, IFT122,
SMC1A, CA6, ATP2B1, KCTD7, PTMA, GGA2, C1orf116, EIF1AX, PTGDR, COPZ2, UBQLN2, COPS7B, DNTTIP2, USP1, PNP, MAP2K2, BAG4, ANKRA2, PRKCQ, ATP2B2, C6orf62, ZWINT, EI24, CLEC4A, BHMT2,
MIA2, HBS1L, CCKAR, SKIC2, HUNK, ALDH2, PLPBP, ENTPD4, ANK1, HSPA13, HEXB, EAF2, FLJ42627, CEP68, PDGFRA, SND1-IT1, LHCGR, COPS8, GRN, BAP1, ZXDB, ESM1, BAX, PAGR1, RAB3GAP2,
TRIM13, APOE, TLCD3A, RSU1, CLCN7, HLA-DRA, GOLGA2, ARMC6, ATP6V0A2, DYRK2, DPM2, CACNA1D, PMM2, MBNL2, CNTNAP2, CLDND1, APMAP, FYN, HIGD2A, ALOX5AP, CACNA1F, CCKBR, ACOX3, ITPR1, VCAM1,
KAT6B, HSPH1, BCL7C, AASS, NOP14-AS1, TEAD3, TMEM230, LMF2, ITCH, ITIH4, SLC17A7, TBC1D1, IDH3B, HCG4B, VWA7, PRPF18, GNA11, KCNK1, COL4A3, CBFA2T2, CTSB, CCND2, ABCA1, APPBP2, NCR3,
ITGB1, SYNGR3, GSTA3, COCH, EIF2D, LIMCH1, CRBN, PPP3CA, APEH, COBL, CLEC10A, FRS2, CSAD, FAM174C, TALDO1, CNPPD1, PKLR, SRSF11, CARD8, ADCYAP1, PPFIBP1, CLU, WSB1, L1CAM, RTCB,
NFKBIA, PTK2B, APBB2, ACAT2, ZXDC, MEIS3P1, MT1G, B9D2, CDC14B, HNRNPH2, MYLK, PPP6R1, NOX4, PTN, CNOT6, EIF3B, NBR1, CALU, AKR1C2, SYNRG, HIGD1B, ODR4, ELP4, REEP4, EDEM2,
INHBE, COPE, ASMTL, DNAJC6, CDC45, DICER1, PDE4DIP, DCPH1, IGFBP2, XRCC6, TAF1A, PPFIBP2, IGFBP1, CDC25B, ADGRE5, ENSA, ABI2, CYP2C9, SEC63, MTMR7

Down-regulated or lower (112):
TRAPPC6A, PLA2G4A, ASPN, PCM1, GFER, BCL6, FASTKD2, APBA2, FKBP1A, ARHGAP15, GUF1, AP1M2, ZNF132, BBS7, ZMYM2, RNMT, BECN1, DIMT1, TMEM164, DPP6, ATF7IP, CAPZB, ELOVL1, AKR1C1, G3BP2,
VAT1, COL8A1, DRD3, FBXW7, DOK2, GNPDA1, DNAJC4, CAPN2, EFCAB14, NR5A2, EIF4A1, EPO, PVRIG, HGF, GRIA3, CEP135, EDA, EIF2B1, HLA-DMA, H2AZ2, TACC2, MACF1, BRD3OS, MNAT1, ADD3,
CABIN1, FBXO11, CCR4, ALDH6A1, DHRS2, CCL5, PLK1, CD209, ARL6IP4, ATP2A3, MTCL1, TOP2A, CD80, COPB2, CD74, ASMT, SLF2, ADAM10, UTP25, ARHGAP35, ENOPH1, GNG11, ADAM12, DEGS1, QTMAN,
HHEX, PRDX6, CD40, ALDH3B1, DIAPH2-AS1, MAPK13, GFI1B, CBS, DTX3, TPD52L2, TOX4, RAB3GAP1, APBB2, IL1R1, BBIP1, ADAMTS9, UBE3C, GFRA4, HLA-DRA, APOC2, KCNK15, RPS6, GPR161, PSMC6, FN1,
JADE2, BCLAF1, DGKA, ATP6V1D, STAT5B, TCF3, DNAH17, ELF4, GABRQ, FOXG1, DICER1, TMEM242
